# HCV JFH-1_18Hour_20200238_GSE20948

Organism: Homo sapiens
Source: Harmonizome dataset GEO Signatures of Differentially Expressed Genes for Viral Infections
Set type: virus perturbation
Association: gene-virus associations by differential expression of gene following viral infection
Measurement: gene expression by microarray

Increased expression (300):
EIF4EBP1, ZNF691, CHCHD10, ZNF57, PFKM, CD47, COMMD3, SERPINI1, UBE2L6, E2F6, DFFA, POLR1B, MPZL2, UBAP2L, SHMT2, ESRRA, ISG20, ANTXR2, CTSC, PINX1, DGAT1, CDK4, ORM1, HNRNPH3, WDR12,
MRPS35, CCDC86, SULT1C2, NQO2, PCDH11Y, TMEM45B, EYA4, MIRLET7D, MCRIP2, DDX18, TIMM9, EIF3D, INSIG1, PPIE, FRAT2, SOAT2, PIGF, RABGGTB, EFNA1, BCS1L, NAGLU, ERP29, SRPRB, NIF3L1, HDDC2,
PCK2, ANG, DDIT3, DDIT4, ALDH6A1, PRPF4, TPT1, PGM1, RPL29, NFXL1, SNRPD1, EIF6, HDHD5, C19orf48P, TENT5A, ETF1, MRPL34, IL36G, MAFF, NUDT5, TCEA2, SHFL, LOC93622, CYP1A1, RPL26L1,
ZCCHC9, ANKRD27, ASNS, ARPC5L, CEBPB, MANBA, SLC51B, VILL, MASP1, RNASEH2A, GMDS, SOX9, MPC1, AGT, CCNH, ATIC, TXNL4B, LUC7L3, SOD2, KCTD6, LRRTM4, SEPHS2, GLB1L3, NIBAN1, UBE2S,
FARSA, ETV4, TFAM, DDX39A, AUNIP, TWNK, EBNA1BP2, AGR2, MARS2, DUSP12, SLC43A1, R3HCC1L, HLA-E, NOP56, CRBN, UTP25, ITGB3BP, INO80E, DBF4, SSR3, DPH5, PTTG1, RNF113A, UNG, DCXR,
EEF1B2, RASSF1, TCEAL8, SLC6A9, PDRG1, C2, STC2, VNN3P, ASGR2, SCGN, SULT1E1, SNHG1, ZNF232, DANCR, CHRM2, TRIB3, SLC29A1, AARS1, TRAPPC2L, METTL1, AFP, TXNIP, SPIRE2, ARMC10, DECR1,
CRNDE, TMEM126A, LOC100505609, UTP18, MRPS2, ANKRD13B, GSTO1, IPO4, ODC1, RPL13A, SERPING1, HMGA2, ACSL3, SLC25A38, FLAD1, FSAF1, ZFAND2A, NME1, NR1H4, IFITM3, IQCB1, MRPS33, EEF2K, FAM13B, ZNF747,
POLDIP2, CES1, LRP10, ENOSF1, LTAP1, MTFP1, PCNA, MRPS18B, CHEK2, TMEM176B, ACOT13, IL6R, PAFAH1B3, AHSG, POLR2H, RPP25, DDX21, AKR1B10, MRPL21, TMEM147, FOXK2, FLVCR1, EXOSC5, LOC646762, GDF11,
RBM4B, SNHG15, AEN, LETMD1, RCN1, PYCR1, UTP3, NFYC, MRPL48, SLC3A2, TIMM44, DESI1, HNMT, AMBP, IER2, PRNP, SLC7A11, ABCB1, GCAT, EIF4A3, LSM4, TCEAL4, DUT, GOT1, RNF126,
FAM162A, WDR75, PCYT2, CCL20, ZNF189, EIF1, TSPAN7, CYB5A, SOCS7, HINT2, CAPRIN2, TRMT1, MAPKAPK3, RRAGC, EMG1, AIMP2, NKAPD1, RPS14, EPHA5, BTG3, FEN1, ZRANB1, MCU, CTSA, GTSF1,
POPDC3, GTF2E2, IDH3B, MCPH1, STT3A, TM4SF5, ARG2, ALG8, PARS2, DDX31, TRBV21-1, SIAH1, CPB2, NARS1, ZNF256, GCSH, NUDT3, FDX1, CDCA7, NME4, YRDC, ANKRD16, LY6K, GCDH, LOC100507316,
JAGN1, SLC47A1, NFIL3, TRIM27, TIMM21, NDUFS3, MRPL18, PIGK, RRS1, CDC42EP1, TMEM11, TGFBR3, CA2, U2AF1L4, ZNF416, PAG1, FAM174C, AIRIM, DUS3L, SEPHS1, UGT8, GADD45B, AADAC, PCDH17, IFRD2

Decreased expression (300):
LOC642361, MED25, TAGLN, CASP6, NOTCH2, RNPS1, FZD5, RAB31, WIPI2, GLIPR1, UCP2, GSDME, MAP4K4, CTC1, AP1M2, HSBP1, NECTIN2, OLFML2A, IGF1R, ANXA3, RRAS, DAG1, PDLIM1, DDB1, EIF5,
CSRP2, CETN2, ANKRD6, ORMDL2, TNFAIP2, CTSE, ADD1, PDLIM7, TUFT1, GYPB, PRXL2A, PINK1, SLC9A6, TM7SF2, JOSD1, EHD1, ANXA2P2, GYS1, EVI5, PPL, ARF3, ACTG1, NRSN1, TMEM87B, TNFRSF9,
NXN, CFL1, POP5, CSRP1, MATN2, TMEM184B, B3GNT2, WFS1, PSMA2, FLNB, COX4I1, GPLD1, KRT17, STXBP6, SALL2, VCP, WDR1, PI4KB, PCIF1, TUBA1A, EDN1, VIL1, MYD88, WIPF1, MLLT11,
CRISP2, ARPC5, HSPB1, TNNC2, GPX3, ECE1, LEPROT, TUBB3, STX4, DSTN, CD58, NCK2, DDX23, ACTR3, NPPB, PHTF1, ILK, TMCC1, MACROH2A2, FHIP2A, TOR1AIP2, RFK, PDCD10, DHX32, TMEM50A,
PTEN, RGL1, RASSF4, CENPI, GBP1, FAM89B, TNFAIP8, WBP1L, CENPB, LOXL2, ABCC1, NEXN, ODAM, SKP1, PSMA1, FAM219A, MYH9, FAM107B, SYNPO, TAX1BP3, IL32, IFT122, SLC66A3, NRP2, MAGED2,
ATG2A, MBNL3, SLIT2, DNASE2B, PTPN14, NSFL1C, CCN1, TMEM41A, NPHP3, MPDZ, TUBB4B, RTN2, SYNJ2, AQP10, TUBB6, POLD4, FBXO3, GABARAPL2, LACTB, SLC7A7, TBC1D13, MPP1, NIPSNAP1, PDXK, PRSS35,
EMP3, GLCCI1, KIAA0319L, HSPA2, CEMIP2, TCIRG1, SPECC1, SELENOH, PSMG2, CAPZB, ABCC6, HTT, PNMA1, HEG1, LGI2, KIF3B, MSANTD3, IP6K2, CLTB, COL5A2, SKAP2, LDHA, ELF5, FHL3, FILIP1L,
NUBPL, MARCHF2, MAPKBP1, CCDC80, SDHA, CADM1, SHC1, TNIP1, SNRPD3, FSCN1, PRDX1, LMCD1, PRSS23, GAS2L1, ENAH, TGFB1, CDKN3, TRAPPC1, CDON, TIMP2, PDHB, GAL3ST1, CNN1, FBLIM1, OR5I1,
SLC44A3, FAM241B, ORC3, STK38, YLPM1, DGCR8, KCNC4, SNX7, ACTB, SPCS3, RPL23A, SORBS2, BORCS8, CHFR, KLF7, ANKRD29, PIR, GFOD1, HSD17B11, SLC16A12, PRRG4, SPTLC2, KIF20A, GPRASP2, TFPI2,
GSTM1, STK10, TMEM37, PLEKHG2, ACAA2, SELENOM, MCRS1, SLC61A1, CCDC33, DKK1, ATP2B1, RNF17, ACLY, CYLD, OLFML3, UBE4B, SYNGR2, FPGT, C11orf71, CLDN6, PSMD2, CASTOR3P, CHPF2, ITGA6, HBEGF,
HPX, ACTR10, LAYN, PAM, C2CD3, TTC1, GLRX, GLIPR2, TRIM47, PKIA, ELF4, ALAD, FAM169A, AARSD1, ASAP2, ZNF174, FHL2, TAPT1, KIFAP3, MORC2-AS1, CX3CL1, RIPOR1, RAB9B, FDFT1, USH1C,
SERPINA1, ACOX3, DVL2, CORO1C, MYO5B, LSS, FBXW12, COQ9, SSPN, MTTP, TCAF1, HNF1B, HHEX, OXA1L, SMAD7, ABAT, DLGAP4, RFX5, MELK, TP53I3, FAM32A, TGFBI, AMT, LSR, DHCR7

Study: GSE20948
Link: http://www.ncbi.nlm.nih.gov/geo/query/acc.cgi?acc=GSE20948
